BRD-K21672423_7611062_HT29_6.0_h_10.0_um
Homo sapiens, Harmonizome dataset LINCS L1000 CMAP Signatures of Differentially Expressed Genes for Small Molecules

Set type: small molecule perturbation
Association: gene-small molecule associations by differential expression of gene following small molecule perturbation
Measurement: gene expression by L1000 assay

Increased expression (8):
- 1060P11.3
- AKR1C1 (aldo-keto reductase family 1 member C1)
- AKR1C2 (aldo-keto reductase family 1 member C2)
- GCLC (glutamate-cysteine ligase catalytic subunit)
- KRT17 (keratin 17)
- KRT6A (keratin 6A)
- MSMB (microseminoprotein beta)
- TNFSF10 (TNF superfamily member 10)

Decreased expression (12):
- ADD3 (adducin 3)
- CA2 (carbonic anhydrase 2)
- CD44 (CD44 molecule (IN blood group))
- CXCL12 (C-X-C motif chemokine ligand 12)
- DKK1 (dickkopf Wnt signaling pathway inhibitor 1)
- IGFBP5 (insulin like growth factor binding protein 5)
- LYZ (lysozyme)
- PXDN (peroxidasin)
- SMC1A (structural maintenance of chromosomes 1A)
- SPINT1 (serine peptidase inhibitor, Kunitz type 1)
- STC1 (stanniocalcin 1)
- TOR1A (torsin family 1 member A)
